# NIBR189

Organism: Homo sapiens
Source: Enrichr library Proteomics Drug Atlas 2023
Set type: proteins whose abundance changes after treatment with a compound
Resource: https://www.nature.com/articles/s41587-022-01539-0

Up-regulated or higher (146):
DOCK9, ADIRF, RABAC1, ALKBH5, TNNC2, TRIM7, HMGCR, DCTPP1, ZC3H15, FOXO1, RPL7, PGAM4, TIMM8B, RAET1G, RBM48, PLEKHG4, TMEM64, RBBP4, UROS, ACTN3, CYBRD1, FKBP14, PFDN4, ATP5IF1, BMP4,
SUCO, ZNF646, LSM10, RBM42, LMBRD1, PHETA1, NR1D2, TMEM222, TFCP2L1, H2AZ1, SLC25A52, NAPB, METTL6, COX4I1, DST, CSTB, KRT222, NFU1, VMA21, CCDC57, CPTP, SVIP, JPT1, TSPAN15, SPHK2,
CREB3L2, DCAF10, CBLB, IFT80, DNAH1, ID1, B4GALT7, CYB5D2, LYSMD1, TMEM70, EIF5A, SNRPG, ZDHHC8, DOP1A, NENF, MAPK7, RPS20, SEMA4B, LRP11, CNBP, RPL31, FDFT1, ACTBL2, TTLL4, TMEM184A,
RPS12, PPP1R3D, VCF1, ADIPOR1, ZNF142, MROH6, MANEA, FIG4, APBA3, LMNB2, ZBTB43, TOM1L2, CPOX, RPL6, SERPINC1, GTF3A, TRAM2, COA5, NDUFA11, RUSC2, BTBD1, CYP24A1, ISCA2, ABHD13, SERF2,
DNAJB9, S100A16, PTRHD1, MEST, HMBOX1, ENO1, RAB27B, PFKFB4, ERG28, ITGB1, MAP3K20, TGFBR1, RPL37, TRPM7, RNF146, H3-3A, CHKB, BCL3, FBXL17, PBLD, PAIP2, UQCR10, ATE1, MFAP3L, DUSP6,
PSMB9, SQLE, MYORG, ANKRD24, PLEKHN1, ZNRF2, CKS2, NEK4, THAP11, FGFBP1, FAM117B, IMMP2L, DAP, EML3, DBI, OMA1, CLN3, RXRG, CYP51A1, SFT2D3, ZBTB9

Down-regulated or lower (146):
- ABHD17C (abhydrolase domain containing 17C, depalmitoylase)
- ADAM22 (ADAM metallopeptidase domain 22)
- ADAT2 (adenosine deaminase tRNA specific 2)
- AEN (apoptosis enhancing nuclease)
- AGFG2 (ArfGAP with FG repeats 2)
- AIF1L (allograft inflammatory factor 1 like)
- ALG12 (ALG12 alpha-1,6-mannosyltransferase)
- ANO8 (anoctamin 8)
- AP5Z1 (adaptor related protein complex 5 subunit zeta 1)
- ARMCX5 (armadillo repeat containing X-linked 5)
- ATF3 (activating transcription factor 3)
- B4GALT1 (beta-1,4-galactosyltransferase 1)
- BCKDK (branched chain keto acid dehydrogenase kinase)
- BDNF (brain derived neurotrophic factor)
- C2CD2L (C2CD2 like)
- C7 (complement C7)
- CABLES1 (Cdk5 and Abl enzyme substrate 1)
- CCDC150 (coiled-coil domain containing 150)
- CCDC77 (coiled-coil domain containing 77)
- CCN1 (cellular communication network factor 1)
- CCNF (cyclin F)
- CD320 (CD320 molecule)
- CD58 (CD58 molecule)
- CEP72 (centrosomal protein 72)
- CFAP97 (cilia and flagella associated protein 97)
- CHST3 (carbohydrate sulfotransferase 3)
- CILP2 (cartilage intermediate layer protein 2)
- COPS7B (COP9 signalosome subunit 7B)
- COX20 (cytochrome c oxidase assembly factor COX20)
- CPA4 (carboxypeptidase A4)
- CYP4F11 (cytochrome P450 family 4 subfamily F member 11)
- CYTH1 (cytohesin 1)
- DCLRE1A (DNA cross-link repair 1A)
- DENND4A (DENN domain containing 4A)
- DNAH14 (dynein axonemal heavy chain 14)
- DPYSL2 (dihydropyrimidinase like 2)
- DSE (dermatan sulfate epimerase)
- DUOX1 (dual oxidase 1)
- DYRK2 (dual specificity tyrosine phosphorylation regulated kinase 2)
- EIF2B4 (eukaryotic translation initiation factor 2B subunit delta)
- EPHA4 (EPH receptor A4)
- ESYT2 (extended synaptotagmin 2)
- FLCN (folliculin)
- FUBP1 (far upstream element binding protein 1)
- GRTP1 (growth hormone regulated TBC protein 1)
- HOXA9 (homeobox A9)
- HSPBP1 (HSPA (Hsp70) binding protein 1)
- IFI30 (IFI30 lysosomal thiol reductase)
- IRF5 (interferon regulatory factor 5)
- ITGA7 (integrin subunit alpha 7)
- JAG2 (jagged canonical Notch ligand 2)
- KIAA0586 (KIAA0586)
- KIZ (kizuna centrosomal protein)
- KLHDC3 (kelch domain containing 3)
- KLHL20 (kelch like family member 20)
- KMT2C (lysine methyltransferase 2C)
- LIMCH1 (LIM and calponin homology domains 1)
- LMF2 (lipase maturation factor 2)
- LRRCC1 (leucine rich repeat and coiled-coil centrosomal protein 1)
- LYST (lysosomal trafficking regulator)
- LZTS1 (leucine zipper tumor suppressor 1)
- MAFF (MAF bZIP transcription factor F)
- MARK4 (microtubule affinity regulating kinase 4)
- MAST3 (microtubule associated serine/threonine kinase 3)
- MED12L (mediator complex subunit 12L)
- MED8 (mediator complex subunit 8)
- MIB2 (MIB E3 ubiquitin protein ligase 2)
- MIGA1 (mitoguardin 1)
- MRAS (muscle RAS oncogene homolog)
- MSANTD2 (Myb/SANT DNA binding domain containing 2)
- MZT2B (mitotic spindle organizing protein 2B)
- NADK (NAD kinase)
- NCOR1 (nuclear receptor corepressor 1)
- NLRP1 (NLR family pyrin domain containing 1)
- NPRL2 (NPR2 like, GATOR1 complex subunit)
- NUMBL (NUMB like endocytic adaptor protein)
- OGFRL1 (opioid growth factor receptor like 1)
- PCGF3 (polycomb group ring finger 3)
- PHACTR2 (phosphatase and actin regulator 2)
- PIP4P2 (phosphatidylinositol-4,5-bisphosphate 4-phosphatase 2)
- PITPNM1 (phosphatidylinositol transfer protein membrane associated 1)
- PLCD1 (phospholipase C delta 1)
- PLD6 (phospholipase D family member 6)
- POLR1D (RNA polymerase I and III subunit D)
- PPP1R11 (protein phosphatase 1 regulatory inhibitor subunit 11)
- PPP2R3C (protein phosphatase 2 regulatory subunit B''gamma)
- PRAME (PRAME nuclear receptor transcriptional regulator)
- PRKX (protein kinase cAMP-dependent X-linked catalytic subunit)
- PROSER1 (proline and serine rich 1)
- PTGR2 (prostaglandin reductase 2)
- PYGM (glycogen phosphorylase, muscle associated)
- RAP1GAP2 (RAP1 GTPase activating protein 2)
- RCOR2 (REST corepressor 2)
- RHOQ (ras homolog family member Q)
- RIPOR1 (RHO family interacting cell polarization regulator 1)
- RPP21 (ribonuclease P subunit p21)
- RXYLT1 (ribitol xylosyltransferase 1)
- SC5D (sterol-C5-desaturase)
- SH3PXD2A (SH3 and PX domains 2A)
- SHB (SH2 domain containing adaptor protein B)
- SHKBP1 (SH3KBP1 binding protein 1)
- SIAE (sialic acid acetylesterase)
- SIMC1 (SUMO interacting motifs containing 1)
- SLC1A3 (solute carrier family 1 member 3)
- SLC26A2 (solute carrier family 26 member 2)
- SLC43A2 (solute carrier family 43 member 2)
- SLC49A4 (solute carrier family 49 member 4)
- SLC5A6 (solute carrier family 5 member 6)
- SNAPC2 (small nuclear RNA activating complex polypeptide 2)
- SNRNP35 (small nuclear ribonucleoprotein U11/U12 subunit 35)
- SNX16 (sorting nexin 16)
- SOS2 (SOS Ras/Rho guanine nucleotide exchange factor 2)
- SRGAP3 (SLIT-ROBO Rho GTPase activating protein 3)
- ST6GAL1 (ST6 beta-galactoside alpha-2,6-sialyltransferase 1)
- ST6GALNAC4 (ST6 N-acetylgalactosaminide alpha-2,6-sialyltransferase 4)
- STK35 (serine/threonine kinase 35)
- SVBP (small vasohibin binding protein)
- SYDE1 (synapse defective Rho GTPase activating protein 1)
- TFAP4 (transcription factor AP-4)
- TMCC1 (transmembrane and coiled-coil domain family 1)
- TMCO4 (transmembrane and coiled-coil domains 4)
- TMEM41A (transmembrane protein 41A)
- TMEM63A (transmembrane protein 63A)
- TNFRSF12A (TNF receptor superfamily member 12A)
- TNS1 (tensin 1)
- TRIP6 (thyroid hormone receptor interactor 6)
- TUB (TUB bipartite transcription factor)
- UNC13C (unc-13 homolog C)
- VEZT (vezatin, adherens junctions transmembrane protein)
- WDR20 (WD repeat domain 20)
- WHR1 (winged helix repair factor 1)
- ZC3H12A (zinc finger CCCH-type containing 12A)
- ZFAND3 (zinc finger AN1-type containing 3)
- ZFAT (zinc finger and AT-hook domain containing)
- ZFP36L2 (ZFP36 like 2 zinc finger CCCH-type)
- ZFP90 (ZFP90 zinc finger protein)
- ZNF107 (zinc finger protein 107)
- ZNF282 (zinc finger protein 282)
- ZNF324 (zinc finger protein 324)
- ZNF337 (zinc finger protein 337)
- ZNF544 (zinc finger protein 544)
- ZNF670 (zinc finger protein 670)
- ZNF692 (zinc finger protein 692)
- ZNF700 (zinc finger protein 700)
- ZNF776 (zinc finger protein 776)
- ZNF814 (zinc finger protein 814)
